Set: PCDH18
Organism: Homo sapiens
Source: Harmonizome dataset CM4AI KOLF21J CRISPRi Gene Perturbation Atlas
Set type: gene perturbation
Association: gene-gene perturbation associations by differential expression of gene A following perturbation of gene B
Measurement: gene expression by RNA-seq
protocadherin 18. This gene belongs to the protocadherin gene family, a subfamily of the cadherin superfamily. This gene encodes a protein which contains 6 extracellular cadherin domains, a transmembrane domain and a cytoplasmic tail differing from those of the classical cadherins. Although its specific function is undetermined, the cadherin-related neuronal receptor is thought to play a role in the establishment and function of specific cell-cell connections in the brain. [provided by RefSeq, Jul 2008] (NCBI Entrez Gene Database, 54510)

Increased expression (306):
SLC7A9 UGT2B7 NMBR OTOF EFCAB12 PCDHB3 SDR16C5 PLA2G4E EVPL PAX6 GRIN3A ASB12 CCDC9B DYDC1 KCNF1 NIPAL4 CXCR2 ERVV-2 AZU1 POTEF ZNF285 FUT3 SPDYE2B ARMCX5-GPRASP2 CAPN14
ATOH7 MRC1 BMP5 PTGS2 CCR8 HBZ CD69 GNRHR CCNO C1QL3 TCF23 ANKK1 LGI1 TSPO2 OXT CCR7 PPP1R3A KCNK18 C2orf78 NRSN1 FMO2 AHSG OR1C1 TSPAN1 CD38
ISLR2 IL36G CYP17A1 BTBD16 IL37 FRK ASIC4 SPACA5 ITIH2 LTF TUBA4B RNASE6 LOXL4 ZNF324B OR2A1 BSND IL22RA1 SPINK6 PPBP SCGB3A1 BTC MUC1 TUBA3D CCNB3 PEAR1
SLC5A7 ALB CD6 ELAVL4 SECTM1 FAM153A ZNF98 SLC22A11 SLC22A16 KLHL34 COL19A1 GJA3 SIX2 IQCC OR10A2 HCRTR2 SCRT2 ADGB HAS1 DNASE2B BAAT F7 IL4 C1orf141 LRRC10B
NPIPB9 NUGGC MFAP5 CXorf65 CCDC68 GSTM2 THPO PROB1 CES5A PDE7B HSD3B7 SLC30A4 CBLN3 IL5 CTAGE4 ENTPD8 DRD2 BAHCC1 DSC1 FSHR GRIN1 SPEF1 FGR COL9A2 CRHBP
TBXA2R HUS1B CBX8 WFDC6 GOLGA6A OLFML1 CLXN MINAR2 SERINC4 AKNAD1 HKDC1 CPA6 APOC2 PENK SDR42E2 IDI2 ETV3L CCDC70 SFTA2 CIMIP4 GOLGA8T OR56B2 GALNTL5 OR52N2 OR52N4
CIROZ EPCIP OTP PNMA6F PLCD4 TMPPE MYLK2 RBBP8NL ODAPH MSMP TYR GPR142 ARMH2 LINC02268 ITGAX QNG1 GPX6 FCN3 DES GNGT2 GOLGA6L7 APOH PTGDR ESAM PCDHGB4
RPA4 IL12A TCERG1L SLITRK1 ALOX15B ROM1 TBC1D26 VTCN1 ADGRF3 KY CALML5 KIF4B EBF2 KCNA6 LORICRIN CNTF OPRK1 EDN2 HTR4 EIF3CL CXCR4 KRT80 OR56A3 CCDC198 APOL1
NIM1K H3-5 C10orf90 CFAP65 DQX1 LPAR2 SPDYE5 LRRC17 RPS6KA4 SRSF8 NICN1 LRRC26 ZNF584 ALDH1A1 TDRD7 TMPRSS11E PDE4A TM6SF1 MMP3 SLCO3A1 DLX4 HEPHL1 FCRL5 DDX60 GRIN2C
FMO1 MTMR10 FRMD1 RNASE1 H2BC17 PRB3 CRYBA4 SACK1A NOTO LURAP1L MYH15 DAP3 PTEN CDYL2 FREM2 RGS19 RPS15 THBS2 MCC ARHGEF9 GLT8D2 EGLN2 ASB8 TBCEL IFT70B
CD177 SLC35B3 ATXN7L3B DYNC2LI1 BANP PDK3 CCN5 TARBP2 SV2B PPFIA1 CDCP2 MED19 UIMC1 SGCE ATF2 LHPP CTDSPL2 COL26A1 REDIC1 NET1 SARDH IFT88 ADGRL1 NEK3 PSMA2
BATF2 MCOLN3 PAPPA2 PODNL1 GBX1 BORA TVP23C C6orf62 MAFB ZUP1 EEF1G CYRIB HERC1 SETD1A IFT46 TP53INP1 KALRN PAK1IP1 TAC3 FBXL18 RNF141 SYPL2 ZNF524 ACACA MRPS22
CIC BRAT1 NOMO1 LATS2 ITGA2B MMP26

Decreased expression (135):
NPB, SPDYE16, IL6R, PNPLA5, CLUL1, NPIPB15, CRTC1, HSPB8, DKK2, IRF7, CKM, SHBG, OVOL3, NRGN, KCNH3, ARMC5, GDF6, SGK2, GRM6, GJA9, UCN, SLC5A8, OR2A42, OR2A7, ATP13A4,
SVEP1, PTPRB, SAXO6, CLCN1, KISS1R, FAM181B, NWD1, MAP1LC3C, ACOX2, SLC2A5, AQP3, RIBC2, TMEM31, SERPINB8, TPTE2, JSRP1, H1-1, VSTM1, SLC2A2, ADRA2A, RNF207, LSM14A, TGFB2, SFI1, CASD1,
PGBD4, CCND2, SLC7A10, CNPY3, PCDH18, NAT9, C10orf143, SLC14A2, PTPRA, TET2, MAN1A2, PTTG1IP, ITGB4, CHM, BTBD17, DISP2, C11orf96, CCDC81, ADAP2, ZCWPW1, NFATC1, PCP4, KLHL25, RFX2, KCNK13,
CRHR2, SRGAP2C, OVGP1, TMEM79, KCNK17, HFE, GPRASP1, DRAM2, ATF1, PRKAR1A, CTNND2, EMC1, SLC44A3, MRPS15, TRIM59, SOX3, CCDC12, GRM4, DENND5B, CDC50B, ZNF175, PYCR3, GPR139, RSL1D1, DDAH2,
MSH4, CLEC2L, MTDH, TOP1MT, JUN, POGK, BLOC1S5, MCM4, PI4K2B, DLG5, LPGAT1, PAFAH1B3, TPRG1, RFX7, ZBED3, STEAP1B, LDHA, AARS2, HERC3, RAB26, ALG14, DPP7, PTTG1, RSRC1, GLB1,
ZNF704, ALKBH5, USP30, CDK19, ELL, DYNLT1, KAT8, PRCP, CDC25B, GPCPD1
